Organism: Mus musculus
Source: Enrichr library Aging Perturbations from GEO
Set type: genes differentially expressed between older and younger samples
Resource: http://www.ncbi.nlm.nih.gov/geo/

Up-regulated or higher (341):
A730054J21Rik, Actn1, Akr1a1, Akr1b8, Aldoa, Ank, Anxa2, Apoe, Arg1, Arhgdib, Arl1, Arl8a, Arpc1b, Arpc2, Arpc5, Atp1b3, Atp5f1b, Atp5f1c, Atp5mj, Atp6v1d, Atxn2, Aurkaip1, B2m, Bgn, Btf3,
Bzw2, C1qb, Calu, Capg, Capns1, Casp1, Cav1, Ccl8, Ccnd2, Ccng1, Cct4, Cd164, Cd63, Cd74, Cd81, Cdv3, Cenpb, Col1a1, Col5a1, Col6a1, Colgalt1, Comt, Copa, Copb2, Cops6,
Coro1c, Cox5b, Cox6c, Cox7a2l, Coxfa4, Coxfa4l3, Crebbp, Cst3, Cstb, Ctnna1, Ctsb, Cul3, Cxcl1, Cxcl9, Dcaf7, Dcakd, Dcn, Ddx21, Degs1, Dpp3, Dpysl3, Dusp6, Ech1, Eef1b2, Eef1g,
Eef2, Eif1, Eif1a, Eif3f, Eif3i, Eif4a1, Eif5, Elob, Emp1, Ercc5, Erh, Etf1, Evi5, Exosc1, Ext1, Fam162a, Fam167a, Fam3c, Fkbp9, Flrt2, Fn1, Fstl1, Gabarap, Gadd45a, Galnt1,
Gapdh, Gars1, Ggta1, Ginm1, Gja1, Gkap1, Glg1, Glipr1, Glrx, Gm10029, Gm10052, Gm12816, Gm6988, H1f2, H2-Eb1, H2ac20, H2ac7, H2bc4, H2bc7, H3f3b, Hba-a1, Hdgf, Hint1, HIST1H2AP, Hmgn3,
Hmgn5, Hnrnpab, Hnrnpc, Hsp90ab1, Hsp90b1, Hspa8, Hspa9, Hspg2, Ifitm1, Ifitm2, Ifitm3, Igfbp4, Ipo9, Iqgap1, Itgb1, Itm2b, Kdelr3, Kidins220, Klf6, Klhdc2, Laptm5, Lbh, Ldha, Lgals1, Lima1,
Litaf, Lrig1, Lrrc15, Luc7l3, Lum, Lyz1, Maged1, Map1b, Mapre1, Mat2a, Matr3, Mbnl2, Mmp12, Mmp3, Morf4l2, Mrpl30, Mrpl33, Mrpl36, Mrps33, Mrps6, mt-Cytb, mt-Nd4, Mtch1, Myadm, Myh9,
Myl6, Ncstn, Ndn, Ndufa10, Ndufa13, Ndufa8, Nme1, Nme2, Nmt1, Nop56, Nop58, Npm1, Nptn, Nsa2, Nup205, Oat, Odc1, Osr2, Pdap1, Pdgfa, Pdia3, Pdia4, Pdlim1, Pfn1, Pkm,
Pla2g7, Plau, Plrg1, Pomp, Ppia, Ppm1a, Ppp1r18, Prdx1, Prdx4, Prelid3b, Prkar1a, Cap1, Psma2, Psma4, Psma5, Psma7, Psmb1, Psmc2, Psmd1, Psme1, Pum2, Rab11b, Rab5c, Ralbp1, Rap1b,
Rasa1, Rbms2, Rhob, Rn18s, Rpa1, Rpl10a, Rpl12, Rpl18a, Rpl19, Rpl23, Rpl26, Rpl27, Rpl3, Rpl31, Rpl32, Rpl35, Rpl36al, Rpl39, Rpl9, Rplp2, Rpn2, Rps11, Rps13, Rps14, Rps15,
Rps16, Rps19, Rps21, Rps24, Rps26, Rps3, Rps4x, Rps5, Rps7, Rps8, Rps9, Rsrc2, Rtcb, S100a11, S100a8, S100a9, Sbds, Scara3, Sdc2, Sec61g, Selenoh, Sem1, Septin11, Septin2, Septin9,
Serbp1, Serinc1, Serpinf1, Spp1, Skap2, Slc19a2, Slc25a5, Slc2a1, Slc35b1, Slc6a6, Snrpd3, Snx24, Sparc, Spop, Spred1, Spsb1, Sqstm1, Ssr4, Strap, Sumo1, Tab2, Tax1bp1, Tbc1d20, Tbca, Tcf4,
Tcp1, Tenm4, Tfrc, Timp1, Tmed9, Tmem109, Tmem184b, Tmem50a, Tmsb10, Tmsb4x, Tmx4, Tpi1, Tpm1, Tpm4, Tram1, Trim8, Trio, Tuba1b, Tubb4b, Tubb6, Twsg1, Uaca, Ubb, Ubb-ps, Uba52,
Ufc1, Uqcrc2, Uqcrh, Use1, Vcp, Vim, Wdr75, Wipf1, Xist, Ybx1, Ywhab, Ywhaz, Zbtb7a, Zfp36l1, Zfp91, Zyx

Down-regulated or lower (259):
Msmo1, Trim28, Ckm, Slc25a28, Ly6a, Fos, Cfp, Lypla2, Camta2, Aprt, Oaz1-ps, Csrp1, Atp6v1b2, Phc2, Hbb-bs, Lamp1, Cebpb, Mknk2, Cenpv, Ip6k1, Ppid, Nenf, Ftl1, Zfp36, Stc1,
Tmbim6, Acvr2b, Srr, Ypel3, Egr1, Scd2, D030056L22Rik, Selenof, Ier5l, Tnni2, Anxa3, Rabggtb, Htra1, Scd1, Isy1, Serf2, Utp11, Ssr2, Smarcd2, Rpl38, Atp6v0b, Rplp1, Yeats4, Gar1, Pop5,
Thoc7, Dazap1, Col4a2, Acly, Atp5mc3, Gnb2, Rps10, H2ac21, Cdt1, Tspo, Ms4a6d, Irs2, Tmem259, Vasn, Hdgfl2, Arglu1, Trir, Ndrg1, Rsad2, Rps2, Park7, Krt18, B3GNT1, Smpdl3b, Phf10,
Eif3d, H2ax, Gm4997, Stip1, Aacs, Mindy1, Mast3, Ppif, Urod, Gpx4, Myl1, Hikeshi, Rhbdf1, Ydjc, Cpe, Timp2, Ssr3, Elovl5, Erdr1x, Edf1, Gfus, Erg28, H2ac11, Ndufs7, mt-Nd1,
Npm3-ps1, Uqcrc1, Cytip, Psmd4, Ifi27, Mcm5, Rhox5, Eif3g, Ctsk, Taf10, S100a4, Uba6, Zfyve21, Thbs2, Igfbp3, Cox14, Arln, Plac8, Sdc3, Neat1, Rgcc, Ier3, Mfge8, Cdca8, Atp5mc2,
Npm3, Mt1, H2ac12, Nsmce1, Pcbp1, Fkbp11, Otulin, Papss1, Csnk1g2, Hspb8, Dap3, Pwwp3a, Ctps1, Eif4h, H2ac10, Cd9, Lmna, Hibadh, Syvn1, Krt14, Cdk6, Ckb, Sppl2b, Hspb6, Adissp,
Nrdc, Dmac1, Srm, Acadm, Pygo2, Jtb, Ubg, Sdr39u1, Chtop, Fbxo6, Eif4ebp1, Polrmt, Bri3, Rras, Pfdn5, Cdc20, Sgk1, Mib2, Srsf2, Prkg2, Bex3, Klf9, Vamp3, Eef1a1, Arl6ip1,
Cdk2ap2, Ryk, Bst2, Slc48a1, Atp1a1, Rpl41, Pim3, P4hb, Itgb7, Pvalb, Arhgap22, Hsph1, Mcm2, H2ac22, Rab26os, H2az1, Xpot, Tubb5, Metrn, Cd14, Slc25a39, Fkbp4, Adss1, Snrpf, Pcbp4,
Nherf1, Tnnc2, Lsm4, Ruvbl1, Aplp2, Smn1, Vegfb, Psap, Fdps, Lgmn, Tmem14c, Prkcsh, Mrps24, Emp2, Fth1, Col4a1, Axl, Bicral, Eva1b, Tmem200b, Arhgef11, S100a6, Ahsa1, Errfi1, Acta1,
Gnai2, Ldb1, Plk1, Alas2, Junb, Ctdsp2, Mmp14, Mtx1, Mir17hg, Cyb5b, Triobp, Siva1, Atp6v1e1, Dlg5, Scarf2, G3bp1, Mmp9, A130010C12Rik, Atp2a1, Fam53a, Ccl9, Rps3a1, Szrd1, 2410006H16Rik, Antkmt,
Zcchc24, Twist2, Col16a1, Pabpn1, Nedd8, Sod2, Sif1, Srsf5, Ifi27l2a

Gene list: Mouse tumor tissue 143 days vs 551 days GSE45606 aging:235
Study: GSE45606
